Organism: Homo sapiens
Source: Harmonizome dataset LINCS L1000 CMAP Signatures of Differentially Expressed Genes for Small Molecules
Set type: small molecule perturbation
Association: gene-small molecule associations by differential expression of gene following small molecule perturbation
Measurement: gene expression by L1000 assay

Increased expression (56):
1060P11.3, AARS1, ALCAM, ANXA3, ARHGEF2, ASNS, ATF3, ATF4, BIK, CDH11, CDKN1C, CEBPB, CHIC2, CHMP4A, CXCL8, DDIT3, DDIT4, DEPP1, DKK1, DUSP2, DUSP6, EGR1, F2RL1, FBP1, FNDC3B,
FOSL1, GNAI1, GPX2, HERPUD1, HES1, IER3, IGKC, INHBA, JMJD1C, KLF10, LAMP5, LGR5, LIMCH1, MAFF, MAP1B, MBNL2, MTHFD2, MYC, MYO10, NAV2, SAT1, SERPINE1, SFRP1, SGK1, SLC7A1,
SOX9, SYNJ2, TESC, THBS1, TOX3, TRIB3

Decreased expression (29):
ADGRG2 ARHGAP29 CA12 CAMSAP2 CAV1 CAV2 CDC20 CDC25A CDH1 CHI3L1 CHRDL1 CRABP2 DHRS2 GATA3 GPX3 GRWD1 HSPA1A IGL NR2F6 PLA2G2A PPP1R3C RAB13 RASGRP1 S100A8 SERPING1
TNNT1 TP53I3 TRAPPC3 TTC39A

Set: BRD-K16541732_-666_HEPG2_6.0_h_10.0_um
